# olaparib_NCI-H661

Organism: Homo sapiens
Source: Harmonizome dataset Tahoe Therapeutics Tahoe 100M Perturbation Atlas
Set type: drug perturbation
Association: gene-drug perturbation associations by differential expression of gene following drug perturbation
Measurement: gene expression by RNA-seq

olaparib perturbation in NCI-H661 cell line (Tahoe Therapeutics)

Increased expression (100):
- COL11A1 (collagen type XI alpha 1 chain)
- COL3A1 (collagen type III alpha 1 chain)
- CDH10 (cadherin 10)
- UACA (uveal autoantigen with coiled-coil domains and ankyrin repeats)
- SLC5A3 (solute carrier family 5 member 3)
- HSP90AB1 (heat shock protein 90 alpha family class B member 1)
- NPM1 (nucleophosmin 1)
- ERBB4 (erb-b2 receptor tyrosine kinase 4)
- THBS1 (thrombospondin 1)
- EEF1A1 (eukaryotic translation elongation factor 1 alpha 1)
- PTMA (prothymosin alpha)
- COL5A2 (collagen type V alpha 2 chain)
- ROBO1 (roundabout guidance receptor 1)
- GARS1 (glycyl-tRNA synthetase 1)
- HCN1 (hyperpolarization activated cyclic nucleotide gated potassium channel 1)
- H1-4 (H1.4 linker histone, cluster member)
- CDH6 (cadherin 6)
- DSCAM (DS cell adhesion molecule)
- PUM1 (pumilio RNA binding family member 1)
- COL1A2 (collagen type I alpha 2 chain)
- ANXA1 (annexin A1)
- RPS6 (ribosomal protein S6)
- CALR (calreticulin)
- USP3 (ubiquitin specific peptidase 3)
- SOX5 (SRY-box transcription factor 5)
- HSP90B1 (heat shock protein 90 beta family member 1)
- EMP1 (epithelial membrane protein 1)
- CSDE1 (cold shock domain containing E1)
- NAMPT (nicotinamide phosphoribosyltransferase)
- STAG2 (STAG2 cohesin complex component)
- EEF1G (eukaryotic translation elongation factor 1 gamma)
- EIF3A (eukaryotic translation initiation factor 3 subunit A)
- ATRX (ATRX chromatin remodeler)
- RALGAPA1 (Ral GTPase activating protein catalytic subunit alpha 1)
- PDIA6 (protein disulfide isomerase family A member 6)
- DYRK1A (dual specificity tyrosine phosphorylation regulated kinase 1A)
- DNAJC5 (DnaJ heat shock protein family (Hsp40) member C5)
- HSPD1 (heat shock protein family D (Hsp60) member 1)
- RFX7 (regulatory factor X7)
- SLC38A2 (solute carrier family 38 member 2)
- RAI1 (retinoic acid induced 1)
- ADAM9 (ADAM metallopeptidase domain 9)
- HEY1 (hes related family bHLH transcription factor with YRPW motif 1)
- PRTG (protogenin)
- HSPA9 (heat shock protein family A (Hsp70) member 9)
- SUPT16H (SPT16 homolog, facilitates chromatin remodeling subunit)
- HNRNPU (heterogeneous nuclear ribonucleoprotein U)
- SPTBN1 (spectrin beta, non-erythrocytic 1)
- MATR3 (matrin 3)
- DNAJC1 (DnaJ heat shock protein family (Hsp40) member C1)
- PDGFC (platelet derived growth factor C)
- METAP2 (methionyl aminopeptidase 2)
- RHEB (Ras homolog, mTORC1 binding)
- SUPT5H (SPT5 homolog, DSIF elongation factor subunit)
- ANKRD11 (ankyrin repeat domain 11)
- RAB3GAP1 (RAB3 GTPase activating protein catalytic subunit 1)
- MRPS30 (mitochondrial ribosomal protein S30)
- OGA (O-GlcNAcase)
- JMJD1C (jumonji domain containing 1C)
- RHOH (ras homolog family member H)
- ENAH (ENAH actin regulator)
- MYO10 (myosin X)
- TPM3 (tropomyosin 3)
- AP3B1 (adaptor related protein complex 3 subunit beta 1)
- PGAP1 (post-GPI attachment to proteins inositol deacylase 1)
- NR6A1 (nuclear receptor subfamily 6 group A member 1)
- AKAP13 (A-kinase anchoring protein 13)
- KMT2E (lysine methyltransferase 2E (inactive))
- SRRM2 (serine/arginine repetitive matrix 2)
- USP53 (ubiquitin specific peptidase 53)
- MYL6 (myosin light chain 6)
- RLF (RLF zinc finger)
- ROCK1 (Rho associated coiled-coil containing protein kinase 1)
- SFRP4 (secreted frizzled related protein 4)
- SLC2A3 (solute carrier family 2 member 3)
- MYH9 (myosin heavy chain 9)
- PAN3 (poly(A) specific ribonuclease subunit PAN3)
- EAPP (E2F associated phosphoprotein)
- BNIP3 (BCL2 interacting protein 3)
- RPL37 (ribosomal protein L37)
- SCAF11 (SR-related CTD associated factor 11)
- NTM (neurotrimin)
- DENND4A (DENN domain containing 4A)
- NCKAP1 (NCK associated protein 1)
- FAM168A (family with sequence similarity 168 member A)
- SNX6 (sorting nexin 6)
- XRCC6 (X-ray repair cross complementing 6)
- ZFHX4 (zinc finger homeobox 4)
- RPL34 (ribosomal protein L34)
- NUDT3 (nudix hydrolase 3)
- TMTC2 (transmembrane O-mannosyltransferase targeting cadherins 2)
- QKI (QKI, KH domain containing RNA binding)
- RARS1 (arginyl-tRNA synthetase 1)
- SRSF11 (serine and arginine rich splicing factor 11)
- TM7SF3 (transmembrane 7 superfamily member 3)
- STRN3 (striatin 3)
- RBM39 (RNA binding motif protein 39)
- HNRNPDL (heterogeneous nuclear ribonucleoprotein D like)
- TUT4 (terminal uridylyl transferase 4)
- DDX3X (DEAD-box helicase 3 X-linked)

Decreased expression (100):
ADGRL2, TOP2A, CADM2, NHSL1, CKAP2, SYT1, GNB1, NRG1, NFKBIA, IARS1, TEX11, RBMS3, PRRC2C, SPAG9, NEBL, HP1BP3, SLIT2, POTEF, ANKRD17, HNRNPC, GAPDH, ACTG1, IGF2BP3, HS3ST5, UTRN,
INTS6, CDK6, POLR2A, RHOA, ARID1A, ECT2, PDE4D, PHACTR4, PFN1, FNIP1, BRMS1L, MKI67, RAB7A, KPNA2, LRRN3, WNK1, SEC31A, BUB1, SGO2, CENPE, SSH2, HYCC1, RALA, ASXL1, FOXK1,
GAB2, SAMD4A, OSTM1, LPGAT1, NDC80, DARS1, TPX2, PTPN12, MTHFD1L, RIC8B, ADGRG6, FAT1, KMT2A, UBN2, SRSF3, SIPA1L3, NOTCH2, LIN52, UBL3, STIL, ATXN1, N4BP2, GCNT2, PALS1, FAF1,
UBR4, LARP1B, RNASEH2A, RAB10, DEPDC1, NCOA1, MTCL1, EGLN3, CLIC4, PLEKHG1, AGAP1, AGO2, ARHGEF4, MAP4, GANAB, SQSTM1, LOC112694756, CHFR, BRIP1, PPP4R3A, IRF2BP2, ZSWIM6, KLHL5, TWSG1, NFX1
